Organism: Homo sapiens
Source: Enrichr library LINCS L1000 Chem Pert
Set type: genes differentially expressed after treatment with a drug or compound
Resource: https://clue.io/

Up-regulated or higher (13):
- BLOC1S1 (biogenesis of lysosomal organelles complex 1 subunit 1)
- ACTL8 (actin like 8)
- CCDC144A (coiled-coil domain containing 144A)
- APEH (acylaminoacyl-peptide hydrolase)
- CRYGC (crystallin gamma C)
- HESX1 (HESX homeobox 1)
- NET1 (neuroepithelial cell transforming 1)
- CDKN2D (cyclin dependent kinase inhibitor 2D)
- AKT1 (AKT serine/threonine kinase 1)
- CRYGB (crystallin gamma B)
- BLNK (B cell linker)
- CIZ1 (CDKN1A interacting zinc finger protein 1)
- AKR1C3 (aldo-keto reductase family 1 member C3)

Down-regulated or lower (10):
- ADAM22 (ADAM metallopeptidase domain 22)
- BRD3OS (BRD3 opposite strand)
- CHMP6 (charged multivesicular body protein 6)
- CHRNB1 (cholinergic receptor nicotinic beta 1 subunit)
- CYSLTR2 (cysteinyl leukotriene receptor 2)
- GRK4 (G protein-coupled receptor kinase 4)
- ITGA2B (integrin subunit alpha 2b)
- KLK13 (kallikrein related peptidase 13)
- LOC100287483
- USP7 (ubiquitin specific peptidase 7)

Gene list: CPC006 VCAP 24H-tipifarnib-p2-10.0
